Silenced gene: AKR1A1
Species: Homo sapiens
Database: CM4AI KOLF21J CRISPRi Gene Perturbation Atlas, Harmonizome

Up-regulated genes (188):
ABRA, ACOX1, AGTR1, ALPK2, ALS2CL, ANXA13, APOB, APOF, ARSH, ASB12, ASCL2, BARX2, BBS10, BDKRB1, C20orf144, C9orf57, CABCOCO1, CAMSAP1, CAPS, CCDC179, CCDC190, CCL15, CCNI2, CCNO, CCR3,
CCR4, CD33, CD34, CDKN2B, CETP, CFHR3, CFHR4, CLEC18B, CSDC2, CTRB1, CTXND2, DERPC, DMRT1, DMRTC1B, DNASE1L2, DUOXA1, EDDM3A, EOMES, EPO, ERAP2, ERVH48-1, EXTL1, F2, FAM187B, FBXL8,
FBXO47, FGFBP1, FOXA1, FOXC1, FOXO1, FUT3, FXYD2, GAL3ST2, GBP4, GCNT3, GH1, GJA3, GLRB, GNG5, GOLGA8J, GPR83, GPR85, H2BC3, HIVEP2, HORMAD2, HRG, HSFX3, IFNE, IL12RB1, IL16,
IL1RN, ITGAX, JAM2, KCNQ1, KCNS2, KNG1, KRT40, KRT77, LIN37, LIN52, LPAR2, LPAR5, MAP3K7, MOGS, MRC1, MRLN, MRPL30, MS4A15, MTNR1B, MTTP, MYL10, NDUFAF5, NDUFV2, NLRP14, NOS2,
NOTUM, NPIPA8, OASL, OOSP3, OR13G1, OR56B2, OR5P3, ORM2, ORMDL1, OVCH1, PASD1, PBLD, PDE7B, PDHA1, PGPEP1L, PLXNB3, PRB1, PRELID2, PROC, PRSS21, PSAPL1, PTP4A1, RFPL1, RFPL3, RGPD1,
RHAG, RLN1, RNF113B, RP1, RPL12, RREB1, S100A12, SCPPPQ1, SEC14L3, SEMA4F, SERPINA11, SFTPB, SGF29, SHCBP1L, SHISA4, SHKBP1, SIAH3, SLC10A6, SLC17A1, SLC38A8, SLC5A8, SLCO1C1, SLFN14, SMIM9, SOSTDC1,
SOX30, SP8, SPAG4, SPDEF, SPDYE11, STARD6, TACSTD2, TAFA4, TBC1D21, TBC1D3B, TDO2, THPO, TIGIT, TLX2, TM4SF1, TMEM238L, TMEM271, TMEM38B, TNS4, TRIM31, TRIM55, TRPM5, TRPM8, TRUB2, UGT2A1,
UMOD, VN1R2, VWA3A, WNT10B, WNT11, WNT7B, XKR3, ZBED6, ZNF311, ZNF324, ZNF705D, ZNF71, ZP1
